# LJP007 HA1E 24H-WZ-4002-10

Organism: Homo sapiens
Source: Enrichr library LINCS L1000 Chem Pert
Set type: genes differentially expressed after treatment with a drug or compound
Resource: https://clue.io/

Up-regulated or higher (97):
RGS16 MBOAT7 GDF15 PSAP ZNF331 CYP51A1 DDIT4 ABCC5 PEG10 GUSB PENK SQSTM1 CAPG GREM1 DHCR24 CHAC1 TACSTD2 IFITM1 CHI3L1 TPD52L1 DDIT3 CD55 LDLR UROD HLA-B
TNNT1 GRN GPX4 GNPDA1 AMDHD2 CEBPB NSDHL AQP3 COL11A1 C1S IFITM2 SLC7A11 NR1H2 MAFB IDH1 MMP11 JOSD1 LIMCH1 BLVRB AKR1C1 ANOS1 FDFT1 CRISP3 FDPS SFN
PHGDH DHCR7 CTSA NUPR1 FTH1 WEE1 CBS P4HTM SLC38A1 ABHD4 IDI1 CASP2 HSD17B11 PAN2 NQO1 STX3 VAT1 CDKN1A SELENOP CTSK CSTB AKR1C2 HMOX1 HMGCS1 PLXNC1
PLK2 SHMT2 DLG5 ASS1 IFI30 SCD TXNRD1 TPP1 MSMO1 GLOD4 PCK2 ALDH3B1 APOC1 NNMT ASNS MEGF9 AKR1C3 NEBL SLPI KDM5D ATP2B1 BEX3

Down-regulated or lower (73):
BNIP3, PRAME, YKT6, NAA15, UTP14A, BZW2, EIF3B, MAOB, PMM2, ADI1, TAGLN2, EGLN1, LUC7L3, CTNNAL1, PRKCH, FABP5, XIST, IARS2, ODC1, ELK3, SFRP1, PLAT, CD38, SNRPB, CXCL10,
BRD4, DMD, ENC1, BIRC5, CAV1, IGLL1, SLC35F2, SLC25A32, CAV2, PLOD2, CXCL8, EIF1AX, EIF4G1, ANPEP, HOXB6, CXCL5, ALDH1A3, CD320, LRIG1, PGK1, RRP12, HOXB2, TGFBR2, EFNB2, ADA,
EGLN3, PRDX4, TCL1A, MOK, ZNF589, NFE2L3, CYCS, SEMA3C, SMS, ARHGDIB, NRN1, CCL2, CDH19, IGFBP2, SST, TSPAN13, BOP1, SPAG4, VDAC1, IGFBP3, SERPINA3, TGFBI, TFPI2
